Organism: Homo sapiens
Source: Harmonizome dataset NIBR DRUG-seq U2OS MoA Box Gene Expression Profiles
Set type: drug perturbation
Association: gene-drug perturbation associations by differential expression of gene following drug perturbation
Measurement: gene expression by RNA-seq

Increased expression (42):
- SNRPD2 (small nuclear ribonucleoprotein D2 polypeptide)
- MT1E (metallothionein 1E)
- GLS2 (glutaminase 2)
- LAS1L (LAS1 like ribosome biogenesis factor)
- MYEOV (myeloma overexpressed)
- RPS2 (ribosomal protein S2)
- TRMT112 (tRNA methyltransferase activator subunit 11-2)
- SH3BGRL3 (SH3 domain binding glutamate rich protein like 3)
- HRNR (hornerin)
- FTL (ferritin light chain)
- SLC7A5 (solute carrier family 7 member 5)
- TARDBP (TAR DNA binding protein)
- TUBB6 (tubulin beta 6 class V)
- ITM2C (integral membrane protein 2C)
- PPP1R14B (protein phosphatase 1 regulatory inhibitor subunit 14B)
- C19orf33 (chromosome 19 open reading frame 33)
- FTH1 (ferritin heavy chain 1)
- RACK1 (receptor for activated C kinase 1)
- MYL2 (myosin light chain 2)
- RPL37 (ribosomal protein L37)
- UBL4A (ubiquitin like 4A)
- MCAM (melanoma cell adhesion molecule)
- ACTN1 (actinin alpha 1)
- YBX3 (Y-box binding protein 3)
- FLII (FLII actin remodeling protein)
- PXDN (peroxidasin)
- KRT18 (keratin 18)
- TIMM8B (translocase of inner mitochondrial membrane 8 homolog B)
- IRAK1 (interleukin 1 receptor associated kinase 1)
- POLR3H (RNA polymerase III subunit H)
- BAD (BCL2 associated agonist of cell death)
- NAA10 (N-alpha-acetyltransferase 10, NatA catalytic subunit)
- CDC20 (cell division cycle 20)
- DAD1 (defender against cell death 1)
- PPIC (peptidylprolyl isomerase C)
- PPP4R2 (protein phosphatase 4 regulatory subunit 2)
- RPS19BP1 (ribosomal protein S19 binding protein 1)
- VCP (valosin containing protein)
- CDC42EP1 (CDC42 effector protein 1)
- CIAO2B (cytosolic iron-sulfur assembly component 2B)
- FLNA (filamin A)
- RBM14-RBM4 (RBM14-RBM4 readthrough)

Decreased expression (47):
- UBB (ubiquitin B)
- LAMTOR4 (late endosomal/lysosomal adaptor, MAPK and MTOR activator 4)
- RPS16 (ribosomal protein S16)
- NEDD8 (NEDD8 ubiquitin like modifier)
- RPS28 (ribosomal protein S28)
- CLTA (clathrin light chain A)
- C12orf57 (chromosome 12 open reading frame 57)
- MAGED1 (MAGE family member D1)
- RPL34 (ribosomal protein L34)
- CXCL14 (C-X-C motif chemokine ligand 14)
- ROMO1 (reactive oxygen species modulator 1)
- UQCR11 (ubiquinol-cytochrome c reductase, complex III subunit XI)
- LSM7 (LSM7 homolog, U6 small nuclear RNA and mRNA degradation associated)
- ATOX1 (antioxidant 1 copper chaperone)
- ANAPC11 (anaphase promoting complex subunit 11)
- SLC39A4 (solute carrier family 39 member 4)
- PTRHD1 (peptidyl-tRNA hydrolase domain containing 1)
- HNRNPD (heterogeneous nuclear ribonucleoprotein D)
- RRM2 (ribonucleotide reductase regulatory subunit M2)
- C19orf81 (chromosome 19 open reading frame 81)
- ZNHIT1 (zinc finger HIT-type containing 1)
- TMSB4X (thymosin beta 4 X-linked)
- RPL10A (ribosomal protein L10a)
- ARRDC1 (arrestin domain containing 1)
- C1QBP (complement C1q binding protein)
- TPM1 (tropomyosin 1)
- NDUFA11 (NADH:ubiquinone oxidoreductase subunit A11)
- NDUFA2 (NADH:ubiquinone oxidoreductase subunit A2)
- COX8A (cytochrome c oxidase subunit 8A)
- NPC2 (NPC intracellular cholesterol transporter 2)
- RPS7 (ribosomal protein S7)
- PHPT1 (phosphohistidine phosphatase 1)
- SNN (stannin)
- RPS3 (ribosomal protein S3)
- ATP5MC1 (ATP synthase membrane subunit c locus 1)
- MYL6 (myosin light chain 6)
- GSN (gelsolin)
- ZNF609 (zinc finger protein 609)
- COX7A2 (cytochrome c oxidase subunit 7A2)
- FOXP1 (forkhead box P1)
- WHR1 (winged helix repair factor 1)
- RPS5 (ribosomal protein S5)
- SPATA2 (spermatogenesis associated 2)
- APMAP (adipocyte plasma membrane associated protein)
- PYCR2 (pyrroline-5-carboxylate reductase 2)
- RPS17 (ribosomal protein S17)
- ARFGEF2 (ARF guanine nucleotide exchange factor 2)

Set: AC-49-ZR23_1uM
Dose=1uM, SB 206553, 5-HT2C Antagonists;5-HT1A Receptor Partial Agonists;5-HT2B Antagonists targeting HTR1A, HTR2B, HTR2C (Novartis, 5163)
Link: https://pubchem.ncbi.nlm.nih.gov/compound/5163
